Organism: Homo sapiens
Source: Harmonizome dataset LINCS L1000 CMAP CRISPR Knockout Consensus Signatures
Set type: gene perturbation
Association: gene-gene associations by differential expression of gene A following perturbation of gene B
Measurement: gene expression by L1000 assay

Increased expression (250):
CXCL12, ANPEP, GET1, LDB2, FABP4, RARRES1, A2M, HERPUD1, PROM1, BEX1, ST6GAL1, PCOLCE, MT1E, IGF1, SNCA, RTN2, MDK, CA2, IDH2, ADIRF, RGS4, SPON1, TMT1A, ADGRL4, FGF13,
KRT23, CD93, BHLHE41, PEG3, LMO2, ARID4A, SCD, HEY1, ITIH5, NRN1, TRIB2, XYLT1, FRZB, TSPAN7, C14orf132, PDZRN3, KRT5, SRPX, COL6A3, MECOM, GOLGA8A, CP, SOX11, TPPP3, SFRP1,
RAPGEF5, RGS5, FABP5, FGFR2, IGFBP5, CNN3, OLFM4, STMN2, KLK6, SPARCL1, DOK5, EMCN, EIF5A, SERPINF1, NPTX2, FAM171A1, PTN, TGFBR2, LSM5, PI3, ASRGL1, FKBP1B, CLIC5, ZFHX4, TCF4,
CD200, GPRC5B, ADD3, LHFPL6, UGCG, DLK1, CLDN10, NID1, COL3A1, OLFM1, PLK1, GIMAP6, WDTC1, PALMD, SNAI2, LRRC17, GNAS, PADI2, ACAT1, SSPN, KCTD12, ARHGAP29, TMEM204, CPE, MEIS1,
WFDC2, RTN1, PLSCR3, UCHL1, PLPPR4, CDH5, NDN, ELK3, CHRDL1, SLC9D1, PLCB1, RELN, OLFML3, LXN, ARMCX1, FZD6, CEP170, EPRS1, TMSB15A, MME, LPAR6, CLEC11A, AGTR1, DAXX, RNF144A,
TIMM17B, DHCR24, CDH2, PLSCR4, CHN1, NDRG2, DDX11, NTS, PIGP, EMP1, HCRT, ADAMTS1, HSD17B2, SPINK1, COX7A1, STEAP1, PFDN4, KRT14, GGH, MT1F, SOX17, ST3GAL6, OGN, LTF, SEPTIN10,
C1orf54, NMU, MPZL2, CALHM2, DDR2, GSN, TBC1D16, DCN, MAB21L2, MSMB, TCTA, ADRA2A, NPY1R, LDLRAD4, GAS1, SUCLG2, PRIM1, GMFG, MLF1, GATM, GPC3, PLLP, SELL, SORBS1, TRIM29,
SEMA6A, TBL1XR1, NFIB, MDFIC, OCRL, MGP, NR2F2, DEFB1, KCNJ2, TEX10, LUM, SQLE, RGS10, CD36, CLDN5, CHI3L1, RCN2, COL14A1, SEMA5A, MUC16, CHGA, GNAI1, KLK7, CCL21, MARCKS,
KCNJ8, SMAD2, TFDP1, SELENOW, VASH1, AHR, GPX1, RPS6KA2, NCAPD3, HLA-DOB, NCAM1, SPARC, AASDHPPT, CEP15, SLC6A15, ITM2C, CCNE2, ADH1C, MSMO1, IMPDH2, NLGN4X, MRTFB, PCDH17, CTSG, ID4,
RGL1, PRKAR2B, WDR7, GHR, NPY, AHNAK, GRIA2, MBOAT2, ID1, THYN1, CFB, TMEM231, GTF3A, GPA33, CAMLG, SST, PDE2A, CHN2, CD209, CADPS2, LCN2, DGKZ, FCGBP, COLEC12, ZNF24

Decreased expression (249):
MAP7, FBXO11, AMIGO2, STXBP2, NVL, NKX2-1, BSG, GPRC5A, CLIC3, AGR2, NPR3, ERAP2, DSP, BMP4, TCIM, HSPA1A, TRIM16, GATA6, CNPY3, ADM, CD1E, SSBP2, MLPH, SLC1A1, TUFT1,
CD9, APOBEC3A, SLC39A8, KCNJ15, HS2ST1, SIK1, FBP1, CGA, RIOK3, PRDX1, FERMT1, HOPX, DSTN, FZD5, TIMM22, PHLDA2, MICAL2, NFATC3, AHNAK2, UXT, AUTS2, TPD52L1, IL33R, BPHL, RBPMS,
CD55, EIF1AY, RFTN1, PON3, VAMP8, IL32, RHOB, EZR, BMP2, XPO7, HSPB1, SSX1, CDA, CA12, TNFSF4, CD1B, PSMF1, KYNU, ATF3, KLRK1, FOXE1, TNFRSF10B, ALOX5AP, SP140L, SLC27A2,
SNHG14, IL18, COL4A6, CPS1, RAB11FIP1, PSAP, MVP, MTCL1, INHBA, IRF7, PAWR, CALB1, YBX3, AMACR, ADA, DNAJB2, BTK, HOMER2, TSHR, PALLD, MYO6, CTSS, SLC39A14, AVPI1, NLRP2,
FTH1, GPR88, CYP24A1, LCP1, DDI2, CDKN1A, SCEL, BPGM, EPS8L2, HMOX1, COL4A3, MYOF, HSPB8, CST7, ADGRE1, CRCT1, VNN1, RIT1, H2BC5, RRS1, CST1, IFITM1, FNDC3B, HSPA4L, YME1L1,
HAVCR1, CRISP3, TESC, SPP1, SULT1C2, BST2, TNFRSF12A, CCL5, CEACAM6, CTSZ, SFN, ALDH3A2, CCNA2, SQSTM1, STAT4, ZMAT3, CD19, RGS13, TPM4, AMMECR1, PMM2, GPX3, F5, PPBP, IER2,
BTG2, IFIH1, TKTL1, DAPK1, ASB9, BANK1, MAGEA4, CHKB, ACSM3, PTHLH, SLC7A7, STK26, USP9Y, LTBP2, S100A12, FSTL3, C4BPB, PPM1B, IKBKE, G6PD, LBH, BTF3P11, MLLT3, PSMB9, TMPRSS11E,
CRYAB, EGR1, PARP8, METRN, DSG1, DYNC1LI2, AKIRIN1, HNRNPH3, NKG7, DKK1, PDK3, WARS1, RRBP1, SFTPB, NUDT9, TTTY15, AKR1B1, CXCL11, S100A11, HSP90AA1, IL11, PCYOX1, WWC3, MICB, OGFRL1,
TG, TNIP1, GNLY, NCOR1, COL11A1, KDM5D, PRSS23, ETNPPL, SMR3B, CREM, CD8A, MARCO, JMJD6, AXL, ST3GAL5, NQO2, PDE4D, ALDH2, CTH, ITK, SLC2A1, OASL, ZNF117, COL4A5, CXCL10,
DIO1, SFTPA2, TCP11L1, AGRN, ADCY9, ZIC3, DNTT, USP18, RHOBTB3, CKAP4, KLF9, BUD23, ISG15, ALDH3A1, SLCO4A1, CCN2, PPP1R13L, IL2RG, RELB, TXNIP, MAT2A, CRIP1, GTPBP4, FLRT3

Gene set: FNTA
farnesyltransferase, CAAX box, alpha. Prenyltransferases can attach either a farnesyl group or a geranylgeranyl group in thioether linkage to the cysteine residue of proteins with a C-terminal CAAX box. CAAX geranylgeranyltransferase and CAAX farnesyltransferase are heterodimers that share the same alpha subunit but have different beta subunits. This gene encodes the alpha subunit of these transferases. Alternative splicing results in multiple transcript variants. Related pseudogenes have been identified on chromosomes 11 and 13. [provided by RefSeq, May 2010] (NCBI Entrez Gene Database, 2339)
Link: https://ncbi.nlm.nih.gov/gene/2339
